Set: Terminal Repeat The1B Placenta-Specific GSE118285 1
Species: Homo sapiens
Database: Enrichr library RNAseq Automatic GEO Signatures Human
Study: GSE118285
Set type: genes differentially expressed between conditions of a GEO RNA-seq study

Up-regulated or higher (250):
ABCA5, ABHD13, AC004813.1, AC008810.1, ACBD3, ADD3, ADHFE1, ADNP, AF011889.5, AKAP11, AL135745.1, ANKHD1, ANKRD20A17P, ANTKMT, AP1S2, ARHGAP12, ARL15, ARL6, ARRDC3, ATF1, ATG12, BAZ1A, BBX, BPTF, BRD10,
BTBD3, BTBD8, C5orf24, CAPZA2, CASP4, CBX3, CCAR1, CCDC14, CCNG1, CCNL1, CCT2, CEBPB, CHD1, CLEC3B, CMAHP, CMYA5, COL21A1, COPS2, CPNE3, CREBL2, CTAGE15, CTBP2, CTD-2331H12.8, CTD-3214H19.4, CTDSPL2,
CUL3, DCPH1, DDX59, DHX36, DMXL1, DMXL2, DNAJB14, DNAJC13, DNAJC21, DOCK11, DYNLT3, ECPAS, EEA1, EFR3A, EIF1B, EIF2A, EIF2AK3, EML5, EPC2, ETFA, EXOC2, EXOC6, FAM162B, FAM76B, FBXO11,
FBXO30, FERMT2, FKBP3, FSIP2, GAB1, GABPA, GALNT1, GCA, GCFC2, GNG11, GPBP1, GTF2B, GTF2H2C, GUCY1B1, H1-10, H2AC19, H2BC20P, HAPLN1, HIF1A, HMGB1, IFNAR1, IFRD1, IL33, IQGAP2, IRS2,
ITGA1, KATNBL1, KIDINS220, KRT10, L1TD1, LARP7, LGR4, LRRCC1, LTN1, LYRM2, MAB21L3, MAN2A1, MAP3K1, MARCHF7, MATR3, MEOX2, MIS18BP1, MKLN1, MMADHC, MON2, MRPL32, MTMR7, MYSM1, NAB1, NDFIP2,
NEMF, NRIP1, NUP205, NUP58, ODR4, OPA1, OSBPL11, OSBPL8, OXR1, PANK3, PAPOLA, PAWR, PCDH18, PCM1, PEX1, PHF20L1, PHIP, PNISR, PNRC1, POLI, POLR1H, POMP, PPIG, PPIL4, PPP1CB,
PPP1R12A, PPP3CB, PPP3R1, PPP4R3B, PRPF40A, PSMA1, PSMA2, PSMA3, PSMC1, PSMC6, PTAR1, PTBP3, RAB11A, RAB2A, RAPH1, RB1CC1, RBM7, REPS1, RIOX2, RNF13, RNF130, RP11-397J20.1, RPL24, RPL31, RPL37A,
RPS24, RPS27, RRAGA, RSBN1, RUMY2, SCARB2, SCML1, SENP6, SEPTIN10, SEPTIN7, SERP1, SGPP1, SH3GLB1, SIKE1, SKIC3, SKIL, SLC26A2, SLC44A5, SLK, SLTM, SMC3, SMC5, SMC6, SMCHD1, SNX6,
SOD2, SP3, SRGAP2C, SRI, SRSF10, SSB, STAG1, STK17B, STK26, SUCO, SUPT20H, SUZ12, SYF2, TAF1D, TBC1D8B, TBCA, TBL1XR1, THAP12, TICAM2, TMEM184C, TMEM41B, TMEM87B, TNFSF10, TOR1AIP1, TPD52,
TPR, TRA2B, TRIQK, UBA5, UBE2E1, UBQLN1, UFM1, USP1, USP47, VPS13C, VPS37A, VPS54, XAGE2, YOD1, YPEL5, ZBTB44, ZIM2, ZNF112, ZNF148, ZNF217, ZNF267, ZNF638, ZNF92, ZNRF2, ZRSR2P1

Down-regulated or lower (250):
ABAT, ABCA6, AC008072.1, AC010980.2, ACADSB, ACTR3, ADGRE1, ADGRF1, AEBP2, AKT2, AL023806.1, ALG11, ALPK1, ANXA13, AP3B2, APIP, ARL3, ATR, B4GALT3, BAHD1, BCAS3, C1orf52, C4BPB, C4orf36, C5orf63,
C8orf34, CAPS2, CCDC125, CCDC148, CCDC30, CCDC32, CCDC83, CCDC91, CDK20, CDK6, CDKL3, CDR2, CEP43, CFAP251, CFAP97, CFH, CHML, CHORDC1, CLEC16A, CLEC2D, CLIC2, CMSS1, COA1, CPPED1, CPQ,
CPSF2, CTD-2010I16.1, CYB5R4, CYB5R5, DHRSX, DIS3, DLC1, DLEU1, DNAH11, DPH5, DUXAP9, DZIP3, ELOC, EMP2, EPS15P1, FAM135B, FAM181B, FAM219B, FANCM, FBXL12, FBXO24, FBXO38, FBXO44, FBXW11P1, FCRL3,
FEZ2, FGF13, FGGY, FIRRM, FKBP7, FMO5, FRA10AC1, GADL1, GALR1, GLRX3, GNL2, GRHL2, GRK2, GRK3, GSTO2, GYPE, HACD3, HELB, HIC2, HLA-L, HNRNPA1P54, IGFL4, IL1RAP, IL32, INO80C,
IYD, KATNAL2, KHDC1, KLF13, KLF8, KLHL18, KLRD1, KRABD4, KYNU, LCAT, LDAF1, LSAMP, LTO1, LZTS1, MMRN2, MRPL22, MTAP, MTO1, MX2, MYO10, MYOM3, MYORG, N4BP3, NAA60, NCALD,
NCOA7, NEGR1, NEU3, NKAPP1, NOL10, NPIPB4, NWD1, P3H1, PAPSS2, PARP6, PATE4, PBX1, PCBP3, PEX26, PIEZO2, PIGP, PIK3R3, PLAC8, PNPLA4, POFUT3, POLR1D, POLR2J2, POLR2J4, POU2F3, PPP2R2B,
PRDM7, PRKAB1, PTPN3, QTRT2, RAB1B, RCHY1, REPIN1, RINL, ROBO2, RP11-124L9.2, RP11-169L17.3, RP11-203I2.2, RP11-307A17.2, RP11-411B10.4, RP11-455G16.1, RP11-460E7.8, RP11-551L14.4, RP11-793H13.10, RP11-9J18.1, RPL23AP82, RPL7L1P10, RPLP0P2, RPS29, RPS9P1, RRAS,
SCHIP1, SCUBE1, SEC23IP, SIGLEC8, SIRPB1, SLC14A2, SLC2A5, SLC35A5, SLC39A11, SLC9D1, SMAD2, SNIP1, SPATA33, SPECC1L, SPEF2, SPINDOC, SRRT, SSTR2, STK33, STK40, STON2, SUCLG2P4, SULT1C5P, SUMF1, TANGO2,
TAOK2, TBC1D10B, TCEANC, TCEANC2, TESPA1, TEX9, TMEM18, TMEM255B, TOGARAM2, TP53RK, TPCN2, TPD52L1, TPGS2, TRIM11, TSEN2, TSKU, TSPAN18, TTC39B, TTC7B, TUNAR, TVP23A, UFD1, UGT1A1, UNC80, UPK3B,
UPP2, URB1, USP16, USP25, VPS4A, WDR89, WHAMMP2, WHAMMP3, WTIP, ZDHHC15, ZER1, ZKSCAN8, ZNF19, ZNF200, ZNF229, ZNF333, ZNF470, ZNF529, ZNF562, ZNF667, ZNF670-ZNF695, ZNF695, ZNG1C, ZSCAN30, ZSCAN5A
